CPC006 TYKNU 6H-narciclasine-10.0
Homo sapiens, Enrichr library LINCS L1000 Chem Pert

Set type: genes differentially expressed after treatment with a drug or compound
Resource: https://clue.io/

Up-regulated or higher (145):
ABCA4 ACTG1 ADA ADAMTS7 ADCYAP1 ADRA2A AK2 AKIRIN2-AS1 AKR1A1 AMDHD2 ANKRD10 ANKRD17 ANXA4 APBA1 AQP1 ARHGAP28 ARHGAP33 ARHGEF3 ARID5B ARIH1 ASIC2 ATP11A ATP2B1 ATP2B3 ATPAF2
ATXN10 ATXN2L B9D2 BCL11B BCL7C BCLAF1 BMP10 BTNL2 C11orf71 C1orf35 CA14 CALU CAPN10 CARMIL1 CCDC59 CCL17 CCL25 CCND2 CD44 CDC40 CFH CGGBP1 CHD8 CLDN7 CLN8
COL1A1 COPZ2 CTBP1 CYP51A1 DDX28 DKK3 DMWD DPM2 DSN1 DTNA DUSP5 DYNC1LI1 DYRK2 DYSF ECH1 EHD2 EI24 EIF1AX EMC7 EN2 EPHA3 EPOR EZH1 FAM149B1 FAM153A
FEZ2 FOXF1 FRY GATA4 GGCX GNAS GPC1 GRM5 GUF1 H2BC14 H2BC4 HAVCR1 HDC HEMK1 HLF HNF4G HNRNPA3 HOMER2 HSPG2 HTATSF1 HUNK IFNGR1 INKA2 INPP5D ITGA2B
KAT8 KIF5C LAP3 LILRB3 LOXL3 MPC2 NABP1 NOX4 NPM1 NPM3 NPTN ODR4 OGFOD1 P4HA2 PACSIN3 PATJ PAX8 PKP3 PNP POU3F2 PPIL2 PPP1CC PRCP PTK2B RAB3GAP2
RAD50 RAE1 REG1CP RHOV RNF167 SH3BP5 SLC14A2 SLC5A6 SMC1A SPEN SPR SYK SZRD1 TAF1A TLCD3A UBTD1 UGGT1 UTP14A WASHC3 XPNPEP2

Down-regulated or lower (103):
OR10J1 ACOX3 ZNHIT2 CETN3 CENPC NGRN IDH3G SUGCT GBX1 RFX5 DUSP7 ZNF862 SHLD2 JHY CHKA IFT122 ZSWIM1 MAPKAPK2 ZNF783 CBLB C2 COL8A1 PPID ADAMTS2 DIAPH1
RECK ZNF821 TMEM243 CORO1A CASP3 CASP7 ZNF79 BTBD7 EXOC7 ZNHIT6 VIPAS39 AP3S2 ABHD2 ZMYM2 BLOC1S1 PAPPA2 CTSD GRK2 DIP2A CYP1A1 CCDC88A CRYBB1 ALG6 ADCK2 FAM53B
IL16 ADRA1A ZSCAN18 GMFB RETREG2 DNAJB1 IARS2 TALDO1 KAZN CRY2 CEP135 CCL18 DKC1 ATRN CRK COPB2 CNTNAP1 FCAR TNFRSF21 HADHA CHIC2 CDK9 FAM222B CD4 ATXN7L1
PSMC6 CRISP3 SCYL3 ZWILCH ZSCAN2 ZSCAN5A ALOX5 DHRS2 APRT HESX1 ANXA9 CAPNS1 CCNH NUS1P3 DICER1 PTPN13 RPL39L CD86 CTSL CYP2E1 DDX3X IQCH IGSF3 CYP2A6 CALR
CEBPE ESRRA H2BC8
